# CCL1

Organism: Homo sapiens
Source: Harmonizome dataset LINCS L1000 CMAP CRISPR Knockout Consensus Signatures
Set type: gene perturbation
Association: gene-gene associations by differential expression of gene A following perturbation of gene B
Measurement: gene expression by L1000 assay

chemokine (C-C motif) ligand 1. This antimicrobial gene is one of several chemokine genes clustered on the q-arm of chromosome 17. Chemokines form a superfamily of secreted proteins involved in immunoregulatory and inflammatory processes. The superfamily is divided into four subfamilies based on the arrangement of the N-terminal cysteine residues of the mature peptide. This chemokine, a member of the CC subfamily, is secreted by activated T cells and displays chemotactic activity for monocytes but not for neutrophils. It binds to the chemokine (C-C motif) receptor 8. [provided by RefSeq, Sep 2014] (NCBI Entrez Gene Database, 6346)

Increased expression (249):
COPS7A S100P CD9 SSBP2 GLUL LTF HMGCS1 CD69 GPRC5A VCAM1 TIMM17B CP JCHAIN GZMA FOXG1 AGR2 AKR1B10 GNA11 C1QB KRT19 KMO PRF1 IGFBP2 RNF167 NBL1
TMEM100 CCND2 CCL5 ITM2A MAGEA3 SERPINE2 GNLY CXCL13 CSRP3 SLC24A3 TGFBI SIK1 C1S SCRG1 UAP1 LPAR6 RIN2 FXYD3 ACSL3 MAGED1 SPARCL1 ALDH3A1 MXRA7 XCL1 PSMD4
PLCB1 SMYD3 PPP1R3C MLF2 YBX3 SLC15A2 KDM5D TPST2 IL2RG PON2 APOBEC3G BCHE STAB1 GCLC CD320 GALNT1 GPM6B OLFM4 GARS1 RAB13 GZMB ZIC1 ALOX5 GALNT3 AQP4
PLTP APOBEC3B C1QA KYNU CLMN TGM2 FCER1G NKG7 COL5A2 C1R FABP7 CYP1B1 MUC5B GSTA4 TKTL1 HSPA2 TASP1 REG3A CHPT1 CD38 MSMB TSPAN7 IGFBP4 PLA2G2A SUB1
HOPX FGG KRT13 FERRY3 MAGEA12 COL6A2 NR0B1 GABARAPL1 TNFRSF1A EIF1AY AADAC RARRES1 LCK TIMP1 RAB20 ITPRID2 SEC14L2 TSKU PDLIM1 NUDT9 HS2ST1 CCL20 ARHGDIB TWF1 KIFAP3
HEY1 EFEMP1 MYL1 SERPINB2 GZMK DEPP1 CST7 COG5 SRD5A1 IFITM1 RPS6KC1 PEX5 DRG1 NCOA1 ALOX5AP TTYH1 SLC2A5 IL2RB CPA3 KLRK1 SNX3 ARMCX6 OPN3 UCHL1 ARPP19
FAM3C CRNKL1 RNASE1 CRIPT GPX2 PLPP1 NUSAP1 GPR65 ATF7IP METRN STX6 CNTN1 NIBAN1 GALNT2 ITGA8 DUSP5 MB RAD23B COL1A2 CD163 TAX1BP3 CXCL10 DES ADAMDEC1 COL6A3
WASL UPF2 AKAP7 CYBRD1 STK26 ENO2 MYB GZMH GNG7 SPON1 KLRC3 IFI16 MAPK1 FGFBP1 JAG1 PRR5 ETNK1 STK38L TMEM14A CCDC88A FAM162A CDC20 SPP1 CTSW PORCN
PBXIP1 ADH5 TRAF5 ITGAE SOBP FN1 IKBKE S100A14 SAMSN1 SLC5A6 NKX3-1 PLGRKT SLCO2B1 ITM2C SCGB1A1 ABCG1 CADM1 TRIB2 SEPTIN9 SSX2IP LTBR NCAN RASA1 VSIG4 ABCG2
GPM6A TNFAIP3 EYA1 KANK2 IFI27 IQGAP2 A2M PCOLCE2 ACP5 SH3BGR DOCK4 SNX7 ARPP21 DROSHA MAGEB2 FOXA1 GAS2L1 ADO NCKAP1L FABP1 TPSAB1 IDO1 CHST7 STAT4

Decreased expression (250):
CHAC1 CA2 FAIM BEX1 PRDX2 BMP4 OPHN1 TXLNA STXBP2 PDZK1IP1 CDCA4 ACSL1 NCOA3 DNAJA3 ESR1 GUSBP3 SCGB2A1 LYN EEF1A2 TUBB2A DDR2 SCD AMOTL2 SMC1A HELLS
CSK IFRD2 ESYT1 EGR1 STMN2 BPHL RASA4 CXCL14 AZGP1 SCD5 ENPP2 ZNF160 PELI1 CITED2 TSC22D2 HOXC6 SPRED2 POLR2D ADIPOQ DOCK9 LCP1 MYBL2 TFF1 CD36 ZNF721
ELANE SLC38A1 PLK1 RASGRP3 GOLGA8A TFDP1 PRUNE2 FIS1 LRRN3 DNAJC6 MGLL AOPEP RRS1 FGF9 GALNT6 L1CAM AKIRIN1 ZNF665 LOX PSAT1 THBS1 PLAAT3 FABP4 GULP1 PDZK1
ETFB WLS ATP8B1 MSANTD2 CRABP2 EIF2S3 NPIPB3 MNDA CEMIP SLC38A2 FBXW12 PLIN1 ZDHHC11 EGR3 CES3 TCTN2 TLR4 PRR11 TWIST1 PPL PABPC4 ZNF611 ASRGL1 FOLR1 MED1
WARS1 ENPP1 NR1D2 IVNS1ABP KHDRBS3 GTF2H3 FLRT3 PAN2 NELL2 ATXN7 DDX21 NDE1 NSUN5 MTF2 SYT1 KIF23 FXYD2 NAV2 MYO6 AZU1 BRD2 STX3 TPBG PRRG1 MARCKS
PDCD4 TM7SF2 ANXA3 REC8 RNPS1 STC2 FBP1 HOXB6 ABLIM1 NKX2-1 CDR2L WSB1 EIF6 MDFIC KLK5 TEX10 PPFIBP2 MYH10 RBM5 CALR ZNF552 ESPL1 GRP ALDOA EPS8L2
TMEM63A GPX4 GSE1 NUBPL FGFR1 SGK1 GINS4 SEZ6L2 CTSG SPRR1A CEP70 MGAT4B TP53 UBB BEX3 GTPBP3 HAUS2 ARID4A BST2 NCAPG2 PCYOX1 NOLC1 RSL1D1 TUFM OAZ1
PTGER3 TUBB2B LRP8 XPO7 CEP43 COL10A1 SREK1IP1 RUNX1T1 ERAP2 KPNB1 AHNAK2 TGFBR2 NR4A2 P4HB ITPR3 FANCI POLR1B MOAP1 ITSN1 SEMA3G ASS1 CCKBR AP1S2 E2F3 PEG3
ATP5IF1 NVL PPP2R3A RIPK4 EIF1AX RNF128 TMEFF1 ORC6 PPIB MTARC1 UBE2B ANXA5 YWHAE LEPROT EIF5A MORC4 ZNF44 SLC35E2B DPP4 TESC RELN HNRNPH1 VARS1 ITGA2 CRISP3
GMDS ABTB2 ARHGAP29 RTN2 S100A7 CCNG1 EREG GLT8D2 CNN2 RTN3 CDV3 VNN1 LSM5 PNMA1 ZNF430 BLTP2 WEE1 ASF1B CDKN1C BTF3P11 TMEM260 CLUHP3 DDX3X SFRP4 CYP26A1

Link: https://ncbi.nlm.nih.gov/gene/6346
